Organism: Mus musculus
Source: Enrichr library Gene Perturbations from GEO
Set type: genes differentially expressed after knockdown, knockout, mutation or overexpression of the named gene
Resource: http://www.ncbi.nlm.nih.gov/geo/

Up-regulated or higher (347):
Pcolce2, Trp53inp1, Ddit4, Ezh2, Mfap4, Myh8, Mgl2, Fst, Otud1, Fxyd3, Nnt, Tmem86a, B3galnt1, Rab4a, Tmem164, Mpzl2, Uchl1, Rnf26, Sesn1, Hmgn5, Zmym6, Net1, Impact, Ctss, Tmem179b,
Tyrobp, Cfd, Gdf10, Efemp1, Zfp128, Scd1, Spcs3, Tasp1, Gnmt, Mal, Kank1, Zfp862-ps, Scd2, Col22a1, Rab9, Egr1, Dcxr, Glb1l2, Cabcoco1, Hacd2, B130019D13Rik, Acp5, C1qb, Myl10, Cercam,
2900002J02Rik, Fam171a1, Slc30a5, Egln3, Cbr2, 6430548M08Rik, Sfrp5, Vezt, Nbl1, Zfp275, Fndc9, Dnajb1, Arrdc2, Tiparp, Dep1, Nfil3, Tmem45b, Slc39a14, Fosl2, Rdh13, Pf4, P4htm, AU021760, Naglu, Abhd16b,
2310057M21Rik, Mafb, Gprc5a, Cnst, Edem1, 4930592C13Rik, Prrt2, Cirbp, Sfmbt1, Fkbp5, Ppp1r3c, BB144871, Meis2, Snora65, Nrros, Pitx2, Efnb3, 9430013L14Rik, Apod, Ms4a6c, Adamtsl3, Pygl, Ache, G0s2, Pik3r1,
C2, Atp23, Trim2, Mtpap, Klf16, Abi3bp, Rab13, D030059C06Rik, Rab40b, Ldlrad3, Riox1, Tnfaip6, Snord22, Slfn5, Cldn1, Mc5r, Tsc22d1, Chrna1, Myo1a, Cd70, Cfap141, Ugt8a, Map2k6, Kera, Dpep1,
Fkbp9, B530045E10Rik, Fam181a, Tpd52l1, Apold1, Slc2a3, H2-Q10, Ptprc, Gnai1, Sik3, Fam43a, Ppargc1a, Adipoq, Hoxc8, Meox2, Gm10336, Dnajc5g, Slc12a9, Ajuba, Gm19710, Prx, Ehhadh, Gm10785, Pnmt, Doc2b,
Slc43a1, Gm6287, Matn2, Osbpl11, C4b, Zim1, Nes, Smoc1, Apoe, Rcn1, Spred3, Gem, Lrrc8b, Ifi27l2a, 2410006H16Rik, Tmem82, Selenbp1, Vwa7, Rasa2, Plin5, Mib1, Map3k8, Cst12, Ttc38, Cers6,
Acvr1b, Arrdc3, Casp8ap2, Trim43a, Scgb1b27, 1700110K17Rik, Gab1, Drp2, Defa4, Arl4d, Pmp22, Fubp3, Rbm34, Selenoo, Lix1l, Cyp2e1, Plp1, Dkk3, Tmbim1, Abat, Kdm4c, C2cd2l, 5330439A09Rik, Clec11a, Cldn22,
Tas2r108, Bcl6b, Tmem37, Ormdl3, Tmem47, Kcnk1, Tent5a, Katnal2, Ppp1r14bl, Fam111a, Fbxl4, Cpxm2, Slc33a1, Mdrl, Dnase2a, Snora44, Thbs2, Ube4a, Tmeff1, Acsm3, Nr4a3, Fcgr3, Lgals3, Kcnj13, Crym,
Prkcd, Flvcr1, Rnf125, Mbp, Gramd1b, Foxn2, Samt2b, Snapc4, Tfcp2l1, Eppk1, 1700038P13Rik, Bfar, Pdp2, Retn, Snhg14, Arb2a, Slc36a2, Csad, Zc2hc1c, Gnai3, Angptl7, Slc9a4, Pde3b, BC049762, Mettl21e,
Pnp, Etv5, Exph5, Rsbn1l, Usb1, Basp1, Snd1, Gm4026, Cd68, AA408954, Zfp703, Peg3, B230114P17Rik, Mvp, Shb, Atp13a5, Ctla2b, Cd163, Pank1, Pnisr, Ppm1k, Sox10, Cnn3, Fah, Tnnt2,
Phldb2, Tmem98, Cdo1, 1700086D15Rik, Ndrg1, Dusp6, Slc29a2, Rel, Akap17b, Paox, Slc25a1, Nedd4l, Foxo1, Il6ra, C5ar1, 3110001I22RIK, Aff3, Armh4, C1qa, Moxd1, Cidea, Ufsp1, Nhlrc3, Ccdc3, Zfhx4,
Cdkn1a, Lzts3, Selenbp2, Lgi4, Cerox1, Col11a1, Wdfy1, Gm10309, Gpm6b, Idh1, 4633401B06Rik, Igfbp6, Comp, Kdm1b, Lrg1, Lcn2, Klhl23, Gadd45g, Dennd6a, Acot1, Cpa3, Prkar2b, 6030422H21Rik, Enc1, 1700023H06Rik,
Igkv15-103, Adm, Ccn3, Slc45a3, Plac9, Tmem53, Fxr2, Egr2, 1700020L13Rik, Ca5b, Arhgef12, Pmp2, Paqr6, Esyt2, Phaf1, Dram1, Lrrc58, Fli1, Fasn, Hs3st5, Syt3, Chrne

Down-regulated or lower (253):
1110002E22Rik, 1700109K24Rik, 1810010H24Rik, 1810064F22Rik, 2310014F06Rik, 2310015K22Rik, 2310040G07Rik, 2310047D07Rik, 2310065F04Rik, 2310068G24Rik, 2610035D17Rik, 2700012I20Rik, 4930408K08Rik, 4930466F19Rik, 4930488N15Rik, 4930571K23Rik, 4933406C10Rik, 4933436I01Rik, 5430400D12Rik, 5830468F06Rik, 5930433N17Rik, 6030439D06Rik, 6330417A16Rik, 6430537I21Rik, 6820402A03Rik,
8030494B02RIK, A230009B12Rik, A730009E18Rik, A930016O22Rik, Acaa1b, Ackr4, Acsm1, Actc1, Adamts10, Adh4, AF251705, Ago2, AI315376, AI662168, Akr1b7, Alb, Aldob, Alox8, Angpt1, Ank1, Ankrd1, Ankub1, Apoa1, Apoa2, Apoa4,
Apoc1, Apoc2, Apoc3, Aqp4, Arg1, Armcx4, Asah2, Atp1b4, Atpsckmt, Azgp1, BC023105, BC062258, Bcl2a1c, Bhmt, C030013C21Rik, C030018P15Rik, C76938, C77649, C78344, Cacna2d4, Calm1, Casr, Ccdc121, Ccdc68, Ccnk,
Cd300lg, Cdsn, Ces1c, Ces3b, Chac1, Chst7, Cish, Cps1, Csn1s2b, Cyp2c37, Cyp2d26, Cyp2d9, Cyp4a10, Cytl1, Cyyr1, D12Ertd673e, D17Ertd589e, D17Ertd763e, D2Wsu85e, D5Ertd422e, D630024D03Rik, D830025C05Rik, Dach2, Dcakd, Dct,
Dio1, Dnajb14, Dst, E030047P09Rik, Ear14, Eda2r, Enox2, F2, Fabp1, Fbp1, Fbp2, Fgb, Foxb1, Ftmt, Fut7, Gadd45a, Gadl1, Gdf11, Gm13889, Gm17586, Gngt2, Golm1, Gucy2c, H3c11, H3c15,
Hmox1, Hook2, Hoxa13, Hoxd8, Hoxd9, Hspa12b, Hspb3, Ifi202b, Ift122, Kcnb1, Kcne2, Kcnmb4os1, Khdc4, Kif20a, Klhl32, Krt71, Krtap5-5, Lancl1, Lbx2, Lca5l, Lgi1, Liat1, Lmcd1, Ly6e, Maf,
Mat1a, Mlkl, Mllt3, Mpeg1, Mrgprh, Msantd5f10, Mtmr7, Mug1, Mup3, Mup5, Musk, Mybph, Myf6, Myod1, Myog, Nanp, Myc, Nos1, Npb, Nudt2, Or51e2, Pctp, Pdia4, Pfkfb3, Pierce1,
Pipox, Plaat1, Podxl, Rbp4, Pop1, Ppp1r27, Prepl, Prkag2os1, Prl3b1, Proc, Pycr1, Rab15, Rasd2, Rassf9, Rhbdl1, Ribc2, Rnase10, Rnf149, Sct, Sdhaf4, Septin4, Serpina1a, Serpina1b, Serpina1c, Serpina3k,
Sfxn3, Sh3bgr, Shisa2, Shisa7, Sim2, Mup1, Slc25a25, Slc27a2, Slc40a1, Slc47a1, Slc52a3, Slc67a2, Slc71a2, Smarcd3, Smim8, Smox, Smyd2, Sntb1, Sox6os, Speer3, Spsb4, Sptbn2, Srxn1, Stab2, Stbd1,
Tacstd2, Tbc1d1, Tex30, Tigar, Timp1, Tlcd3b, Tmc5, Tmem100, Tmem71, Tnk2, Trib3, Trp53inp2, Ttr, Ube2d1, Ube2u, Ugt3a2, Uox, Usp17lc, Vac14, Vps45, Vwa3b, Wdpcp, Wfdc1, Wif1, Wnt2b,
Wnt4, Zfp109, Zfp979

Gene list: Trp53inp2 KO mouse GSE54917 sample 304
Study: GSE54917
